OR5F1
Homo sapiens, Harmonizome dataset LINCS L1000 CMAP CRISPR Knockout Consensus Signatures

olfactory receptor family 5 subfamily F member 1 (NCBI Entrez Gene Database, 338674)

Link: https://ncbi.nlm.nih.gov/gene/338674
Set type: gene perturbation
Association: gene-gene associations by differential expression of gene A following perturbation of gene B
Measurement: gene expression by L1000 assay

Increased expression (250):
CHP1, S100P, SERPINA1, IKZF1, BID, S100A12, PCNA, LTF, NFKBIE, CLC, ARG1, DEFA4, LCN2, CA2, IL32, PFN2, FCGR3B, AZU1, SLC24A3, KRAS, PRTN3, ELANE, KRT23, FNDC3B, SLC26A2,
RAB40B, DEFB1, ACSL1, C1QB, CEACAM8, CPD, ENC1, MS4A3, CXCL13, F3, GASK1B, RHOBTB3, ORM1, GOLIM4, PIK3R1, TGFB1, HP, SAMSN1, EREG, IFITM1, CFB, CTSG, PEG3, PON2, DKK1,
PLXNB2, EFHD1, PRG2, TPM2, MMP8, SLC25A13, CPA3, KAZN, MMP9, RCAN1, VCAM1, NKG7, LGALS3BP, CHI3L1, PILRB, C1QA, B4GALT1, CXCL1, CXCL9, LEPROT, FPR1, ZBTB38, WNT5A, BMP2, APOA2,
BCAS1, LYZ, NNMT, TLR4, S100A9, SLC39A14, DDX42, CST7, IFITM2, GPM6B, RIN2, NPIPA1, SLC30A1, FGFR3, BCL3, KIF5B, PDZD8, TNFRSF10B, APOC3, KLF13, CFH, ISG15, DNAJA3, APMAP, RNASE3,
CXCL10, TNFAIP6, HSPA2, RCN2, BPI, ZMAT3, DNAJC3, XAF1, SLC38A1, IL1R1, KLK5, MBOAT7, SUSD6, CSF2RB, LOXL2, LIMK2, LAPTM4B, SLC75A1, MYRF, FCER1G, MARCKSL1, TMEM184B, SCARB2, CITED2, PHACTR2,
SORL1, MGAM, ZNF148, CST3, TSPAN5, YTHDF1, DMXL2, SLC35D1, BRD4, WASL, CDCA4, SLC38A4, IFI27, MTF2, MMP13, MNDA, PDGFD, CYBA, NAB1, PSTPIP2, PLEKHM1, KLHL21, DMTF1, GALNT1, PKD1P1,
ANKRD11, ALOX5AP, SMAD3, TASOR2, APOBEC3A, B4GALT5, KMT5B, HSD17B2, CD74, FCN1, TCN1, NR1D2, LMNA, SERPINC1, DYNLL1, IFNAR2, AHSG, BAHCC1, ACD, TGOLN2, PCSK6, AQP9, RAPGEF2, TYMS, DLG5,
TRIM22, MPO, MXRA7, STAG2, GSN, FABP1, DNAJA1, TUFM, ZIC1, GYG1, BBX, PDP1, MAGEA4, CCP110, LILRB2, CROCCP2, BIK, ERGIC3, PLBD1, ATP13A2, CCL4, CXCL8, NXF3, GLDC, IRS1,
TENT5A, CTSH, USP6NL, GLUD2, MBL2, CDA, SRPK1, KLF9, IL2RB, NPTN, PROM1, CYP4F3, FGA, IL7R, F5, QPRT, PTTG1IP, AMPD3, FOXO1, CEMIP2, AMBP, TMEM230, YAP1, DNAJB14, SGCB,
HMOX1, NEAT1, VNN1, PFKFB3, APOB, STXBP2, HIC2, KLK10, DAAM2, AGRN, SMARCD3, ADH1C, HGS, BSG, IARS1, FUT9, SOCS2, SIK1, WIPI1, SLC2A10, GCLM, STAT1, DSE, MAGEA3, PTGER2

Decreased expression (249):
CD52, RPS4Y1, ZNF589, PCP4, S100A7, FABP4, LCP1, ADI1, IKBKE, MAOA, MGP, GNAS, CYP1B1, TMSB15A, LMO3, PTPRN2, CMAHP, FHL1, CRYBG1, UCHL1, PBX3, EPHB2, SFTPA2, FAM162A, MYH11,
DCLK1, ALDH1A3, CEP15, MAP2K6, MEF2C, ALDH1A2, GAL, CYB5A, SCD5, IGFBP5, SERPINB6, CHRDL1, CEACAM5, DEGS1, HOPX, TSPAN12, CD200, STXBP1, ITPR1, COCH, NUSAP1, NANS, FBP1, HMGB2, TGM2,
LTB, LXN, RTN1, LRRN3, MMP12, PTGIS, MAL, GNA14, PHLDA2, CDH1, ARG2, PTTG1, SDC1, EFNA5, KRT6A, RAB38, NVL, ST14, PIGB, CAVIN3, SFTPC, TNFSF10, KCTD12, TUBA1A, PODXL,
PTP4A3, NKX2-1, LGR5, PWP1, NELL1, EGFL6, PTPRO, AQP3, SOX11, CDH6, MEIS2, ARMCX3, NDNF, CDH3, TLK2, ARMCX6, TFPI, TCTN2, BMP7, TMEM255A, CYP27B1, MALL, TFPI2, TIMP3, NETO2,
HLA-DOB, VIM, NKX3-1, KYNU, COLEC12, EMP1, TFF1, RBM3, FGFBP1, ADGRF5, PCOLCE2, LTA4H, TSPYL5, BHLHE41, PLXNA2, PRUNE2, NCKAP1L, NTRK2, ATP5MG, SFTPD, DMXL1, MSMO1, DNAJC7, SFTPB, ANOS1,
SFRP4, BCL11A, KRT13, PDE2A, ACP2, GEM, APLP2, PKIA, DENND2D, CCR2, ACTC1, SQLE, COG7, CD55, GPC3, CR2, ACTG2, RFC5, GPC4, MSN, RPS6KA1, SDHD, TIMP4, CREM, DPP4,
FADS1, TRMT2B, PARM1, ANKS1B, LYN, DES, SERPINB4, EFEMP1, POLE3, KLK3, ISG20, USP9Y, PTGER4, ATP6V1H, ADH1B, GYPC, OLFM1, RNASE6, TMEM268, ECI2, ADAMTS1, PRPF19, GRB14, HOXD1, P3H2,
SLCO3A1, PRAME, ADIPOQ, PDE10A, LIMCH1, SNX10, COX7A2, PACSIN3, NIBAN1, IGFBP2, SOX13, PFDN5, SINHCAF, HPGD, IDH1, LAMP3, DEPTOR, KRT15, AKT3, APOLD1, SNHG32, PELO, IRAG2, ALCAM, MACROH2A1,
SV2A, CYB561, KDM5D, DACH1, SRP72, EIF1AY, TEK, PTN, SLC4A4, NUP107, TFDP1, ABLIM1, HEY1, PSMA1, LY86, SNED1, CASP10, COL4A3, RAMP3, EDEM1, H2AZ2, ODC1, ROR1, ARMCX1, PLIN1,
INSM1, TMEM45A, MTPAP, HS3ST2, THYN1, RLN1, ADORA2B, SEC62, LOXL1, AP3B1, NNAT, HMGN3, INA, CHIT1, CD48, SEL1L3, CD300A, CES1, CCL18, LPXN, AMACR, H2AC25, SERPINB3, P2RX4
